etacrynic acid-5742
Homo sapiens, Harmonizome dataset CMAP Signatures of Differentially Expressed Genes for Small Molecules

Set type: small molecule perturbation
Association: gene-small molecule associations by differential expression of gene following small molecule perturbation
Measurement: gene expression by microarray

Increased expression (98):
INKA2, PPP2R1B, VAMP1, TSSK2, BTN3A2, PTGS1, EDA, EPYC, ADORA1, CYBB, SMAD7, PODNL1, TMEM212, KCTD14, MCOLN3, MMP7, GHRHR, HSPG2, ELAC2, BTBD18, CDK12, LHPP, CD40LG, APOA4, NDNF,
FGF18, ALOX12P2, HNRNPDL, HPN, CALCB, SLC24A1, MTMR8, RXRB, PIK3R5, GSTM5, PLEKHB1, WNT3, ITGA7, AKT3, PDE10A, CLBA1, NPPA, LYVE1, AKR1C1, FRMD1, BCL2L11, PPIL2, HRH2, COL4A3, MYCN,
CASP10, TM4SF5, PDCD2, SSX1, AKR1C2, ARHGAP28, A4GNT, LRP1, BGN, AGTR1, ING4, DNAAF1, MCF2L, CNKSR2, METTL16, SPIB, ITGA8, OAS1, CREB3L1, PAFAH2, PTGDS, OLFM1, HOXD11, PASK, FAABTP,
ELOVL5, TPSAB1, SLC15A1, SIGLEC9, GSK3A, INO80D, RAD51B, C22orf46P, CCDC81, KDR, ADAM20, ENG, IGHD, ADH6, KIAA0087, TBKBP1, COMT, NRCAM, DNAJA4, NEURL1, PAX8, EMID1, HBS1L

Decreased expression (99):
- ACTG2 (actin gamma 2, smooth muscle)
- ACVR2B (activin A receptor type 2B)
- ADAM15 (ADAM metallopeptidase domain 15)
- ALDH2 (aldehyde dehydrogenase 2 family member)
- AUH (AU RNA binding methylglutaconyl-CoA hydratase)
- B3GNT3 (UDP-GlcNAc:betaGal beta-1,3-N-acetylglucosaminyltransferase 3)
- BAG4 (BAG cochaperone 4)
- BCL2L2 (BCL2 like 2)
- BOLA1 (bolA family member 1)
- C1orf56 (chromosome 1 open reading frame 56)
- C1R (complement C1r)
- CA11 (carbonic anhydrase 11 (inactive))
- CA5BP1 (carbonic anhydrase 5B pseudogene 1)
- CCDC88C (coiled-coil and HOOK domain protein 88C)
- CCDC9 (coiled-coil domain containing 9)
- CCNJL (cyclin J like)
- CDK3 (cyclin dependent kinase 3)
- CDON (cell adhesion associated, oncogene regulated)
- CEP295 (centrosomal protein 295)
- CGREF1 (cell growth regulator with EF-hand domain 1)
- CHMP6 (charged multivesicular body protein 6)
- CHRNA10 (cholinergic receptor nicotinic alpha 10 subunit)
- CHST8 (carbohydrate sulfotransferase 8)
- CLDN14 (claudin 14)
- COCH (cochlin)
- CRY2 (cryptochrome circadian regulator 2)
- CTSK (cathepsin K)
- CXCL3 (C-X-C motif chemokine ligand 3)
- DENND4A (DENN domain containing 4A)
- DUSP8 (dual specificity phosphatase 8)
- ECM1 (extracellular matrix protein 1)
- ENTPD3 (ectonucleoside triphosphate diphosphohydrolase 3)
- ENTPD5 (ectonucleoside triphosphate diphosphohydrolase 5)
- FANCE (FA complementation group E)
- FBXL7 (F-box and leucine rich repeat protein 7)
- FER (FER tyrosine kinase)
- FGL1 (fibrinogen like 1)
- GJC1 (gap junction protein gamma 1)
- GMEB1 (glucocorticoid modulatory element binding protein 1)
- GNA13 (G protein subunit alpha 13)
- GNA14 (G protein subunit alpha 14)
- H2AC13 (H2A clustered histone 13)
- HDAC7 (histone deacetylase 7)
- HOXA2 (homeobox A2)
- IFI6 (interferon alpha inducible protein 6)
- IFIT2 (interferon induced protein with tetratricopeptide repeats 2)
- IL17RB (interleukin 17 receptor B)
- LRP2 (LDL receptor related protein 2)
- LYPD3 (LY6/PLAUR domain containing 3)
- MACF1 (microtubule actin crosslinking factor 1)
- MAGEB2 (MAGE family member B2)
- MCTP2 (multiple C2 and transmembrane domain containing 2)
- MED15 (mediator complex subunit 15)
- MT1M (metallothionein 1M)
- MYO1D (myosin ID)
- NINJ1 (ninjurin 1)
- NLK (nemo like kinase)
- NUBP2 (NUBP iron-sulfur cluster assembly factor 2, cytosolic)
- NUS1P3 (NUS1 pseudogene 3)
- OR12D2 (olfactory receptor family 12 subfamily D member 2)
- PGPEP1 (pyroglutamyl-peptidase I)
- PID1 (phosphotyrosine interaction domain containing 1)
- PLA2G15 (phospholipase A2 group XV)
- PLCD1 (phospholipase C delta 1)
- PLEKHO2 (pleckstrin homology domain containing O2)
- PLXNA3 (plexin A3)
- PPP2R2D (protein phosphatase 2 regulatory subunit Bdelta)
- PRPH (peripherin)
- RAB3IL1 (RAB3A interacting protein like 1)
- RECQL4 (RecQ like helicase 4)
- RPS6KA1 (ribosomal protein S6 kinase A1)
- SAMSN1 (SAM domain, SH3 domain and nuclear localization signals 1)
- SEC61A2 (SEC61 translocon subunit alpha 2)
- SERPINB2 (serpin family B member 2)
- SERPIND1 (serpin family D member 1)
- SLC14A1 (solute carrier family 14 member 1 (Kidd blood group))
- SLC25A22 (solute carrier family 25 member 22)
- SLC25A28 (solute carrier family 25 member 28)
- SLITRK5 (SLIT and NTRK like family member 5)
- SMG1 (SMG1 nonsense mediated mRNA decay associated PI3K related kinase)
- SRD5A3 (steroid 5 alpha-reductase 3)
- SRGAP2 (SLIT-ROBO Rho GTPase activating protein 2)
- ST6GALNAC2 (ST6 N-acetylgalactosaminide alpha-2,6-sialyltransferase 2)
- STARD3 (StAR related lipid transfer domain containing 3)
- STBD1 (starch binding domain 1)
- THBS3 (thrombospondin 3)
- TMEM132A (transmembrane protein 132A)
- TMEM209 (transmembrane protein 209)
- TRAF2 (TNF receptor associated factor 2)
- TRPM4 (transient receptor potential cation channel subfamily M member 4)
- TTC23 (tetratricopeptide repeat domain 23)
- TTF2 (transcription termination factor 2)
- WDR18 (WD repeat domain 18)
- YPEL1 (yippee like 1)
- ZBTB22 (zinc finger and BTB domain containing 22)
- ZDHHC18 (zDHHC palmitoyltransferase 18)
- ZMAT5 (zinc finger matrin-type 5)
- ZNF137P (zinc finger protein 137, pseudogene)
- ZNF84 (zinc finger protein 84)
